CRCGN015_MCF10A.WT.HP_24H:H10
Homo sapiens, Harmonizome dataset Carcinogenome Chemical Perturbation Carcinogenicity Signatures

maleic hydrazide 99.3 um perturbation at 24 h in MCF10A.WT.HP (Carcinogenome)

Set type: small molecule perturbation
Association: gene-small molecule perturbation associations by differential expression of gene following small molecule perturbation
Measurement: gene expression by L1000 assay

Increased expression (10):
CCP110, CHMP6, SSBP2, E2F2, AGL, ANO10, SPAG4, SUV39H1, TERF2IP, BAMBI

Decreased expression (9):
HTRA1, CCDC86, CYCS, PSRC1, ATF5, COPS7A, TARBP1, ARID4B, SGK1
